Organism: Homo sapiens
Source: Enrichr library LINCS L1000 Chem Pert
Set type: genes differentially expressed after treatment with a drug or compound
Resource: https://clue.io/

Up-regulated or higher (58):
ACTG1, ADAMTS7, ADCK2, ADH5, AK2, ALDH9A1, ALDOA, ALOX5AP, ANKRA2, APMAP, ARHGAP28, ASB4, ASXL2, BAHCC1, BLVRB, BNC2, CACNG4, CACNG5, CARMIL1, CCL19, CDC14B, CDC40, CDH3, CLEC1B, CLEC2B,
CLN5, COQ8A, CYP51A1, DKK3, DLEC1, DNAH6, DNASE1L1, ENPP1, FAM149B1, FGF5, GAPDH, GPX2, HEBP1, HLF, HLTF, HOMER2, JPT2, KIF5C, LAP3, LOX, MTCL1, NALF1, NPR2, PNLIPRP2, PTPRC,
RAC2, REEP5, SH3BP5, SLC5A6, SPAG7, STK10, UTP14A, ZNF148

Down-regulated or lower (47):
ABCC6, ABCC8, ANK2, AOAH, ASCC3, ASMT, ATP5PO, ATP6V0A2, ATXN1, BLNK, BLOC1S1, BTF3P11, C1orf56, CASKIN2, CASP6, CD4, CLCNKB, DDAH1, DOCK9, DTL, ECPAS, FUBP1, GABPA, GCM2, GINS3,
GUF1, GYG2, HESX1, HGF, HTR3A, ICAM3, IGFBP1, KAT7, MAP1LC3B, NOS2, NR2E3, NR4A3, PPIG, PPP1R15A, PRB1, PRPF18, PTK2B, PVR, RASA1, TMEM97, UBE2L6, ZNF821

Gene set: CPC009 HEPG2 6H-BRD-K97534490-10.0
